Organism: Homo sapiens
Source: Enrichr library L1000 Kinase and GPCR Perturbations
Set type: genes differentially expressed after knockdown, knockout, mutation or overexpression of the named gene
Resource: https://clue.io/

Up-regulated or higher (300):
CCDC30, TTC23, GDF11, ZNF471, PRR14L, RYK, STAMBP, STAU1, SOX30, MYOM2, PDE6H, DAXX, CLPS, EGR4, MRPS31, ADPRH, IQCK, MARCHF3, KLF5, ABHD18, TOMM40, MYL12B, CDKN2B, HIF3A, SIT1,
ARHGAP26, KIR2DS2, APH1A, RFC1, CNOT3, PNPLA3, NAT8B, SLC19A4P, TBX3, DDX24, RPL23AP32, PPP1R37, MLNR, THAP4, RAD54L, KCNK5, PRPF4, FARP2, TRPC5, HNRNPD, PVR, ARID3A, RREB1, ST6GALNAC5, PNKP,
RNGTT, CCL25, CAMK2B, NDFIP1, NTSR2, TGOLN2, PPP2R5B, TTLL5, AGPAT5, MRPS11, AFG2B, IFT122, CATSPERB, DNAJC17, BIN3, PPEF1, LOC646934, GRM3, ZFP36, LOC57399, CBLB, CDKN2A, PRKG2, MRPL20, SPR,
GBX1, MINDY2, GNAO1, IHH, RPL35A, LOC100131825, MYH14, NCOA3, TAF4B, EVPL, BCL2L10, BRAF, SCIN, TNFAIP8, HDAC7, KIR2DL1, NIP7, GALNT12, DYNLRB1, LZTS1, LOC51145, TULP4, ZBTB17, MYL9, PIK3R2,
RAB23, ZNF79, CALU, CSNK1G1, SLC14A2, HUWE1, SOX4, BAIAP2, CACNB2, CDK19, MELTF, C13ORF41, ELL, NUDT18, KEAP1, RABEP1, PRKCH, PGAP3, GRIK1, GGTLC1, PCSK2, SSX7, NKX2-1, TP63, MSI1,
MPHOSPH6, RNF31, LOC100294145, B2M, ZNF286A, FOXD3, ALDH3A2, TIA1, GOT1, RIC3, PEX16, KIF5B, ASAP2, COPA, CYP2W1, TMX1, SNX13, ATP2B3, CNKSR2, ELK1, AP4S1, MYL1, ILF3, KIAA0408, PDLIM1,
SLC19A1, ATF7, EXOC7, KIR2DL4, SNAPC3, RBMX2, INTS3, SLC6A15, RNF186, SLAMF8, ANKRD53, SYNGR4, NEMF, ITGB1, ZNF587, HPS6, PNMA2, HDAC2, LAP3, KLHL27, VAC14, SLC16A6, LOC647070, ITGB4, PSMG2,
ADAMTS7, CLDN3, CACNB1, QPCTL, ADCYAP1R1, SLC4A7, SYNCRIP, HYDIN, FASLG, HNF1B, AP4E1, GABRG3, SPINK4, C2CD2L, CALCRL, TBC1D29P, NPY6RP, MFN2, TP53I11, RECQL4, YY2, IKBKB, TMEM94, GAD2, GALE,
MKRN3, STARD5, MRPL9, OSBPL10, TSHZ2, TSG101, TLR4, MCPH1, PFDN2, RXFP3, HSPA9, KANK3, PSMB2, ARMC7, LBX1, SH3BP1, PRSS12, SMAD4, CACNA1F, PDE7B, TOGARAM1, BCL11B, OR2B2, APBB1, SLC24A1,
PKD2L2, PTPRF, MUC7, LOC220077, ITGAE, P2RY1, CEACAM5, RECK, MYO1E, TASOR2, ELAC2, HOXC8, STXBP5L, FBXO40, ICAM4, ANXA7, PAK4, PPP4C, YIPF4, TRIM36, YWHAQ, PDPR, HS3ST3B1, ADRA1B, EGLN1,
IKZF2, GATB, TUBGCP4, GRIN2D, IFNA5, DPM1, RGS7, SIRPA, TRAPPC6A, PTPRB, PDE3A, GSC2, AFTPH, SND1, CBFA2T2, CYP2U1, PAPOLB, FBXO41, SP100, ZFPL1, SKI, TRIP11, EDA, LRRC42, RAB21,
MOCS3, FKBP14, CACNA2D1, CMAHP, NPBWR2, BMP3, COX15, CETN3, PCDHB17P, USE1, PRPF31, OR1A1, HCG4, KCNA1, NDUFAF5, LATS1, PPARD, PPA2, PEX5L, KIAA0509, FAM114A2, MOGAT2, OGFOD1, MC2R, DEGS1

Down-regulated or lower (300):
A4GNT, AANAT, ABCB7, ABHD3, ACADS, ADGRA2, AGPAT3, AMOTL2, ANK2, ANKRD34C, ARHGAP17, ARHGAP45, ARID4B, ARL6IP4, ASMTL-AS1, ATF6, ATG13, ATP5MC2, ATP6AP2, ATP8A2, AURKC, B4GALT7, BANP, BLCAP, BMPR1A,
C5AR2, CABP2, CASP2, CATSPERZ, CD207, CD247, CDC25A, CDK11A, CDK5R1, CEACAM4, CELA2B, CEMIP2, CENPT, CFAP46, CHAC1, CHRNB3, CMA1, CNMD, CNTNAP1, COLEC10, COLEC12, COX6C, CPEB3, CRACDL, CRHR2,
CRYBB2P1, CTDP1, CTDSP2, CTRL, CUZD1, CYLC1, CYLC2, CYP46A1, DCAF13, DCAF4, DCT, DDX46, DGUOK, DHRS7, DNAI2, DNAJC4, DRC8, DSCC1, EEF1E1, EIF2B1, EXOSC10, FAM153A, FAT1, FBXL8, FBXO21,
FCGRT, FEZ2, FGF18, FLJ21369, FTCD, FXR1, GAB1, GABARAPL3, GINS3, GJA9, GMEB2, GML, GNAT2, GNRHR, GPR39, GRK1, GSG1, GUCY1B2, GUSB, H4C6, HAB1, HCN4, HHAT, HMGN2, HNRNPH1,
HPSE2, HTN3, IDUA, IFT88, IL21, INPPL1, KANSL2, KCNA5, KCNC2, KCNE2, KDM4D, KIF2A, KIF4A, KLHL28, KLHL35, KLK15, KLKB1, KRT3, KRT36, KSR1, LALBA, LAMP5, LBR, LDHB, LILRA1,
LINC03124, LLPH, LOC100093698, LOC100287483, LOC282997, LOC400084, LRRTM2, LY6G5C, LY6G6D, MAGEC2, MAP2, MAP3K14, MARCHF8, MCL1, MELK, MIIP, MOCS1, MOSPD2, MPIG6B, MPL, MRE11, MROH7, MRPS2, MSH6, MST1,
MTR, MVB12B, MYG1, NAGA, NCAPG2, NCAPH2, NCDN, NKX3-2, NOC4L, NPPB, NSUN5P1, NUDT2, NXF2, OGA, OMP, OR1F2P, OR7A17, OVOL1, P2RY6, PADI4, PALS2, PAPOLG, PARD6A, PARD6B, PCNA,
PCSK6, PDC, PES1, PIK3CG, PIN1, PITPNB, PITPNM3, PIWIL2, PJA1, PLA2G2E, PNLIPRP1, POLR2D, POLR3C, POU4F2, PPP2R5A, PRDM11, PRDM2, PRKCA, PSME2, PTCH1, PTPRN, PZP, R3HCC1L, RARS1, RBM25,
RBM48, RBMS1, RCL1, REN, RER1, RGS11, RHCG, RNF138, RNF17, RPL13P5, RPLP0, RPLP2, RPN1, RPS12, RPS13, RPS19, RPS26, RPS6, RUNX2, SAA3P, SACS, SAMD14, SAMHD1, SDHC, SF3A3,
SIVA1, SKP1, SLC2A4, SLC30A10, SLC6A11, SMAP1, SMC1A, SMIM14, SMR3B, SNAPC4, SNX19, SNX2, SOX3, SPAG7, SPECC1L, SPG7, SPMAP2, SPOUT1, SPP2, SPX, SRP72, SRR, SRY, SSBP2, ST3GAL6,
ST8SIA2, STK16, STMN4, SULT1B1, SURF1, SYDE1, SYF2, TACC1, TERF2IP, TFDP3, TFIP11, THOC1, THOC5, THSD4, TM2D3, TMEM109, TMEM184C, TMEM187, TMEM39A, TNK2, TPST1, TREH, TREML2, TREX2, TRIM21,
TRIM45, TRMO, TRPV5, TSPO2, TTC21B, TTPA, U2SURP, UPF3A, USP46, USPL1, UTP3, VASH1, VENTX, VPS13C, WRN, WRNIP1, WSCD2, YBX3, ZBTB24, ZFP64, ZNF205-AS1, ZNF215, ZNF226, ZNF274, ZNF3

Gene list: PROKR1 knockdown 96h PC3
